Set: CRCGN015_HEPG2_48H:O14
Species: Homo sapiens
Database: Harmonizome dataset Carcinogenome Chemical Perturbation Carcinogenicity Signatures
Description: catechol 32.97 um perturbation at 48 h in HEPG2 (Carcinogenome)
Set type: small molecule perturbation
Association: gene-small molecule perturbation associations by differential expression of gene following small molecule perturbation
Measurement: gene expression by L1000 assay

Increased expression (9):
PPARG EVL CRTAP DCUN1D4 GNA15 SLC27A3 KIFBP MAPKAPK5 ODR4

Decreased expression (9):
- CRK (CRK proto-oncogene, adaptor protein)
- PPP2R3C (protein phosphatase 2 regulatory subunit B''gamma)
- LOC124907782 (dual specificity protein phosphatase 22)
- BIRC2 (baculoviral IAP repeat containing 2)
- TP53BP1 (tumor protein p53 binding protein 1)
- RHOB (ras homolog family member B)
- MTERF3 (mitochondrial transcription termination factor 3)
- PDZD2 (PDZ domain containing 2)
- PRRG4 (proline rich and Gla domain 4)
